Set: CPC015 A375 6H-brazilin-10.0
Species: Homo sapiens
Database: Enrichr library LINCS L1000 Chem Pert
Set type: genes differentially expressed after treatment with a drug or compound
Resource: https://clue.io/

Up-regulated or higher (146):
- HSP90B1 (heat shock protein 90 beta family member 1)
- EIF4E (eukaryotic translation initiation factor 4E)
- ARHGAP33 (Rho GTPase activating protein 33)
- ADH5 (alcohol dehydrogenase 5 (class III), chi polypeptide)
- RAB11FIP2 (RAB11 family interacting protein 2)
- MELK (maternal embryonic leucine zipper kinase)
- NOSIP (nitric oxide synthase interacting protein)
- BATF (basic leucine zipper ATF-like transcription factor)
- ATP2B3 (ATPase plasma membrane Ca2+ transporting 3)
- CACNG4 (calcium voltage-gated channel auxiliary subunit gamma 4)
- DICER1 (dicer 1, ribonuclease III)
- KIF5C (kinesin family member 5C)
- DSG2 (desmoglein 2)
- GABRB3 (gamma-aminobutyric acid type A receptor subunit beta3)
- HYMAI (hydatidiform mole associated and imprinted)
- GLP2R (glucagon like peptide 2 receptor)
- BMP10 (bone morphogenetic protein 10)
- FERRY3 (FERRY endosomal RAB5 effector complex subunit 3)
- CYP51A1 (cytochrome P450 family 51 subfamily A member 1)
- TGFB2 (transforming growth factor beta 2)
- HCFC2 (host cell factor C2)
- SMNDC1 (survival motor neuron domain containing 1)
- GPR107 (G protein-coupled receptor 107)
- ANKRD10 (ankyrin repeat domain 10)
- DAZAP2 (DAZ associated protein 2)
- CFH (complement factor H)
- JPT2 (Jupiter microtubule associated homolog 2)
- UBQLN2 (ubiquilin 2)
- NALF1 (NALCN channel auxiliary factor 1)
- IVNS1ABP (influenza virus NS1A binding protein)
- HSD17B11 (hydroxysteroid 17-beta dehydrogenase 11)
- NOX4 (NADPH oxidase 4)
- ITGB3 (integrin subunit beta 3)
- REEP5 (receptor accessory protein 5)
- DHPS (deoxyhypusine synthase)
- CACNG5 (calcium voltage-gated channel auxiliary subunit gamma 5)
- TCERG1 (transcription elongation regulator 1)
- POLG2 (DNA polymerase gamma 2, accessory subunit)
- RFC2 (replication factor C subunit 2)
- PAGR1 (PAXIP1 associated glutamate rich protein 1)
- ABCA5 (ATP binding cassette subfamily A member 5)
- APBB2 (amyloid beta precursor protein binding family B member 2)
- PRCP (prolylcarboxypeptidase)
- GARRE1 (granule associated Rac and RHOG effector 1)
- EIF1AX (eukaryotic translation initiation factor 1A X-linked)
- EPHA3 (EPH receptor A3)
- OR10H2 (olfactory receptor family 10 subfamily H member 2)
- BCLAF1 (BCL2 associated transcription factor 1)
- UBE2C (ubiquitin conjugating enzyme E2 C)
- ADCYAP1 (adenylate cyclase activating polypeptide 1)
- AASS (aminoadipate-semialdehyde synthase)
- MTERF3 (mitochondrial transcription termination factor 3)
- ARSD (arylsulfatase D)
- CCDC59 (coiled-coil domain containing 59)
- HOMER2 (homer scaffold protein 2)
- MAPRE3 (microtubule associated protein RP/EB family member 3)
- PHGDH (phosphoglycerate dehydrogenase)
- SIRT3 (sirtuin 3)
- ARL6IP1 (ARL6 interacting reticulophagy regulator 1)
- NR0B2 (nuclear receptor subfamily 0 group B member 2)
- ATP1B2 (ATPase Na+/K+ transporting subunit beta 2)
- ARHGAP35 (Rho GTPase activating protein 35)
- EPOR (erythropoietin receptor)
- CHD8 (chromodomain helicase DNA binding protein 8)
- FBL (fibrillarin rRNA 2'-O-methyltransferase)
- ELOVL2 (ELOVL fatty acid elongase 2)
- AKAP9 (A-kinase anchoring protein 9)
- KIF18B (kinesin family member 18B)
- RPA1 (replication protein A1)
- DGCR11 (DiGeorge syndrome critical region gene 11)
- REEP4 (receptor accessory protein 4)
- FNBP1 (formin binding protein 1)
- CCL25 (C-C motif chemokine ligand 25)
- RITA1 (RBPJ interacting and tubulin associated 1)
- C5 (complement C5)
- HNF4G (hepatocyte nuclear factor 4 gamma)
- REG1CP (regenerating family member 1 gamma, pseudogene)
- AQP1 (aquaporin 1 (Colton blood group))
- RNGTT (RNA guanylyltransferase and 5'-phosphatase)
- ATG13 (autophagy related 13)
- TAF4 (TATA-box binding protein associated factor 4)
- CALU (calumenin)
- ZC3H7B (zinc finger CCCH-type containing 7B)
- ALDH3A2 (aldehyde dehydrogenase 3 family member A2)
- CDC27 (cell division cycle 27)
- ODR4 (odr-4 GPCR localization factor homolog)
- CENPS (centromere protein S)
- SMYD3 (SET and MYND domain containing 3)
- ALDOB (aldolase, fructose-bisphosphate B)
- HDGFL3 (HDGF like 3)
- C2CD5 (C2 calcium dependent domain containing 5)
- FOXC2 (forkhead box C2)
- FAM149B1 (family with sequence similarity 149 member B1)
- P4HA2 (prolyl 4-hydroxylase subunit alpha 2)
- LAP3 (leucine aminopeptidase 3)
- CDH3 (cadherin 3)
- SLC27A3 (solute carrier family 27 member 3)
- IGHM (immunoglobulin heavy constant mu)
- COPZ2 (coat protein complex I subunit zeta 2)
- RHOV (ras homolog family member V)
- EZH1 (enhancer of zeste 1 polycomb repressive complex 2 subunit)
- BAP1 (BRCA1 associated deubiquitinase 1)
- CCND1 (cyclin D1)
- APOE (apolipoprotein E)
- PRX (periaxin)
- NR0B1 (nuclear receptor subfamily 0 group B member 1)
- ERLIN1 (ER lipid raft associated 1)
- DDX60 (DExD/H-box helicase 60)
- HERC6 (HECT and RLD domain containing E3 ubiquitin protein ligase family member 6)
- DMWD (DM1 locus, WD repeat containing)
- NPEPL1 (aminopeptidase like 1)
- ZNF512B (zinc finger protein 512B)
- EZH2 (enhancer of zeste 2 polycomb repressive complex 2 subunit)
- DPM2 (dolichyl-phosphate mannosyltransferase subunit 2, regulatory)
- AURKA (aurora kinase A)
- SOX11 (SRY-box transcription factor 11)
- NPHP4 (nephrocystin 4)
- COIL (coilin)
- CAT (catalase)
- GYPA (glycophorin A (MNS blood group))
- UTP14A (UTP14A small subunit processome component)
- PAIP1 (poly(A) binding protein interacting protein 1)
- AP2S1 (adaptor related protein complex 2 subunit sigma 1)
- EN1 (engrailed homeobox 1)
- PTK2B (protein tyrosine kinase 2 beta)
- RREB1 (ras responsive element binding protein 1)
- C11orf71 (chromosome 11 open reading frame 71)
- AMDHD2 (amidohydrolase domain containing 2)
- SLC14A2 (solute carrier family 14 member 2)
- NREP (neuronal regeneration related protein)
- ESR1 (estrogen receptor 1)
- ADAM11 (ADAM metallopeptidase domain 11)
- CD44 (CD44 molecule (IN blood group))
- HSPH1 (heat shock protein family H (Hsp110) member 1)
- HAS1 (hyaluronan synthase 1)
- BSPRY (B-box and SPRY domain containing)
- ST6GAL1 (ST6 beta-galactoside alpha-2,6-sialyltransferase 1)
- MNAT1 (MNAT1 component of CDK activating kinase)
- ATP11A (ATPase phospholipid transporting 11A)
- CAPN10 (calpain 10)
- ZNF586 (zinc finger protein 586)
- FBXL12 (F-box and leucine rich repeat protein 12)
- MAN2B1 (mannosidase alpha class 2B member 1)
- CCR9 (C-C motif chemokine receptor 9)
- ASRGL1 (asparaginase and isoaspartyl peptidase 1)
- AGPAT1 (1-acylglycerol-3-phosphate O-acyltransferase 1)

Down-regulated or lower (62):
AAGAB, ADCY9, ADGRE5, AGPAT1, ALG6, ANGEL2, ASB1, ASGR1, ATP2A3, BCL6, BCLAF1, BHLHE40, BRD3OS, CASKIN2, CCL22, CDC14A, CDC14B, CLCA2, CLEC1B, COBLL1, COPZ1, COX7A2, CPNE3, CRLF1, CTNNA1,
CYLD, DAXX, DRD1, EGFR, EIF1, ENPP1, FAM131A, GNB1, GRIN1, HBS1L, HFE, HLA-DMA, HLA-DOA, HMBS, HUNK, HUS1, IFT122, IFT74, JMJD7, KCNJ16, KCNJ5, KIAA0509, LHCGR, LIG3, MAPKAPK2,
MTCL1, NAV2, NPR2, NRIP3, PFKL, PLSCR1, PPWD1, PREPL, PRKCI, TP53BP2, TUBB6, XIST
